Gene set: KLRC3
Species: Homo sapiens
Database: Harmonizome dataset LINCS L1000 CMAP CRISPR Knockout Consensus Signatures
Description: killer cell lectin-like receptor subfamily C, member 3. Natural killer (NK) cells are lymphocytes that can mediate lysis of certain tumor cells and virus-infected cells without previous activation. They can also regulate specific humoral and cell-mediated immunity. NK cells preferentially express several calcium-dependent (C-type) lectins, which have been implicated in the regulation of NK cell function. KLRC3 is a member of the NKG2 group which are expressed primarily in natural killer (NK) cells and encodes a family of transmembrane proteins characterized by a type II membrane orientation (extracellular C terminus) and the presence of a C-type lectin domain. The NKG2 gene family is located within the NK complex, a region that contains several C-type lectin genes preferentially expressed on NK cells. Alternative splicing results in multiple transcript variants encoding different isoforms. [provided by RefSeq, Jul 2008] (NCBI Entrez Gene Database, 3823)
Link: https://ncbi.nlm.nih.gov/gene/3823
Set type: gene perturbation
Association: gene-gene associations by differential expression of gene A following perturbation of gene B
Measurement: gene expression by L1000 assay

Increased expression (248):
CHAC1, MAP7, COMP, CXCL14, AK1, MMP1, NFATC3, AMDHD2, LRRC15, PLAAT3, TPSAB1, TOX3, HSPA1A, DSP, POSTN, CHI3L1, SKIC2, H2BC12, CST6, KRT16, TENT5A, ASS1, CEL, PMP22, ALDH7A1,
MYO6, TGFB3, H2BC5, DUSP2, GADD45A, PMEL, DYNLL1, DCLK1, CRISP3, CCNG2, SCGB1D2, CA12, NVL, NNMT, CNN3, ZDHHC6, GUSBP3, LOXL1, PLK2, DNMT3A, TXLNA, RPS4Y1, GJA1, CYB5A, NXN,
TM4SF1, LTF, STK26, LRPAP1, AEBP1, S100A2, WDR7, CCN3, PEG10, H2BC9, DDAH1, FGFR1, PCOLCE, NDUFV1, AKAP9, KRT17, LOX, HAUS3, PITX3, CTSA, CCN2, GNG11, SERPINB5, LMNA, CDH11,
RARRES2, TSPO, GNA11, ELN, CALML5, CXCL13, SMAD7, SCGB2A2, CD52, GLS, JMJD6, RAMP1, CRIP1, FSCN1, S100A9, KRT14, SFN, MAEA, RRAGC, CCL13, HMGN3, HES1, PPP1R14B, ZNF586, ITGBL1,
CLDN4, H1-2, COMT, SLC20A1, CRK, RCAN3, DCT, HMOX1, NUPR1, HSPA2, CD36, VPREB3, MYC, IER5, RGS3, RNASE1, CPM, DUSP10, CHIC2, KLF6, EPHB6, TSPAN4, STK25, TMEM158, MALL,
MUC5B, FKBP11, AKR7A2, ASPN, CITED2, CCNL2, TYR, LAMB2, EIF1AY, PERP, CAPN3, STC2, POLR2L, MIOS, TWIST1, AKR1B1, GALE, BANP, VCAM1, THBS1, PDGFRB, TFRC, HSPB1, CUTA, EML3,
GULP1, MBL2, ACTN4, METTL3, SLC3A2, CYFIP2, DNAJC12, LRFN4, CD79B, SEPTIN11, TBCC, INHBA, NAPA, YARS1, CLEC3B, MPC2, BAD, KDM5D, SCAF4, CXCL11, DRAP1, ARMCX6, RUNX3, BHMT2, TIMP3,
ZNF91, AKT1, NDUFB7, SPATA20, CRY1, SLC4A2, YRDC, COCH, PPP1CA, SPINK1, PRSS8, ALDH3A2, INHBB, CTSD, TGFBI, RRS1, ALDOA, ASNS, RCHY1, PLCXD1, KRT7, SLC75A1, FAM117A, SFRP4, TPD52L2,
RNF6, PTPN13, IFRD1, NARF, LGR4, ELANE, MACROD1, PTER, MED15, ZGPAT, MICAL2, GAS1, EMX2, CDKN2A, ATP5ME, COX7A1, DXO, TMEM70, MAPK6, SERPINH1, GARS1, HGS, KLK5, HPGD, RTN4,
RAB38, CD320, LDOC1, PLCH1, RABGGTB, C11orf24, MYO1B, SCAF11, PAWR, SLC44A4, COL10A1, DDX3Y, CXADR, CD55, PEPD, FBLN2, PYCARD, TOB1, RNH1, PLEC, SORBS2, VEGFA, MYH3

Decreased expression (250):
EIF5A DHRS2 TM9SF3 SPARC TXNIP IFI16 SYNGR3 KCNJ16 RNF167 NLGN4X RAD23B PEG3 CSGALNACT1 PLLP FHL1 GLUL CES1 CPE XPO7 NUCKS1 EEF1A2 BRCA1 PTPRN2 ALCAM ERLIN2
NTRK2 SORL1 ACAT2 PTCH1 GABARAPL1 HYOU1 C7 SPARCL1 PDIA3 METRN SFRP1 ABCG2 DAZAP2 RNASET2 SCG5 IGFBP5 CYRIA ARG2 CANX SOBP DIRAS3 DLST CCDC47 PTHLH NBPF10
PTK2 MAL PADI2 PLPBP CST3 TAF15 NCAM1 RASSF2 GRAMD1C PRNP PBX1 CXCL12 PCSK1N KRT18 FRY SYK PRKCA DNAJC6 CPD TSPAN5 AQP1 TNFAIP3 SLC22A4 PLEKHA1 DPYSL3
CASP10 FZD6 AK4 KIF5C NOVA1 RGS5 GUCY2C ADCY3 ZBED2 DMD TRAF4 STON1 ANKS1B SCAMP1 SPRR3 IMPDH2 CAV1 FXYD6 DKK3 BCL6 XIC CAMK2N1 GANAB GPD1L TARBP1
GNAQ ANXA6 TLR4 FKBP5 IFRD2 HSD11B1 ELK4 FGFR3 SNX10 NR3C1 ITGB3 PCSK1 SCNN1A PDE8B CASP2 FGF13 OGN TMEM35A EGR2 ABLIM1 ANXA1 FNTA DHRS3 APBB2 DDR2
PEA15 ADGRG6 BMP7 LTA4H UST PRKCQ MAOA RNF130 NCKAP1L SERPINA3 CDH3 MATN2 CNTN1 MSLN PRUNE2 IL2RG PLP1 NIBAN1 IL6ST F3 ID4 TFDP1 GYPC GNA13 AKR1B10
ARHGAP6 AZIN1 ASCL1 DPYD TGFA SERPINA1 GAD1 ABAT TCF21 ERO1A IGF2BP3 PCDH9 PLN LMNB1 MT2A PDE4B ASH2L EDN3 FABP7 ADA ATP10B S100P IL27RA CSRP3 RFC5
LAPTM5 SORBS1 CRYBG1 DLK1 CTSK TNS1 ALDH5A1 TREM1 CPQ CTSS TMED2 DIAPH2 C1QL1 ME2 SNAP25 FBXO21 HBB RGCC CFI TMT1A RCBTB2 CPVL LEPR RPS6KA2 ZFP36L2
EIF4B CAV2 FGL2 AP2B1 MYH10 TRIM22 NKX2-2 HHEX NEBL PRMT1 CDH10 NELL1 OPTN VWF AKAP12 PTPRZ1 OPHN1 ANXA3 PRKAG1 DEFB1 CELSR2 MCL1 TCTN3 SMARCC1 NPM1
SET APOC2 PJA2 LRP4 YWHAZ NCF2 SALL1 HSPA12A EXOC5 VNN1 SCD OSBPL11 HACD3 ID1 LPAR6 TFPI LINC00623 DCTN4 CAND1 COPS7A TCEAL2 LAMA3 NLRP2 SLC2A10 NUDT21
